Set: CPC014 PC3 6H-pz0013-10.0
Species: Homo sapiens
Database: Enrichr library LINCS L1000 Chem Pert
Set type: genes differentially expressed after treatment with a drug or compound
Resource: https://clue.io/

Up-regulated or higher (59):
- ADH5 (alcohol dehydrogenase 5 (class III), chi polypeptide)
- ARHGAP19 (Rho GTPase activating protein 19)
- ASRGL1 (asparaginase and isoaspartyl peptidase 1)
- ATP2A3 (ATPase sarcoplasmic/endoplasmic reticulum Ca2+ transporting 3)
- BCKDK (branched chain keto acid dehydrogenase kinase)
- BCL10 (BCL10 immune signaling adaptor)
- BRD3OS (BRD3 opposite strand)
- BTF3P11 (basic transcription factor 3 pseudogene 11)
- C2CD5 (C2 calcium dependent domain containing 5)
- C5 (complement C5)
- CASKIN2 (CASK interacting protein 2)
- CDH3 (cadherin 3)
- COPS7B (COP9 signalosome subunit 7B)
- COPS8 (COP9 signalosome subunit 8)
- CYP2W1 (cytochrome P450 family 2 subfamily W member 1)
- DECR2 (2,4-dienoyl-CoA reductase 2)
- DKFZP434A062 (uncharacterized LOC26102)
- DPT (dermatopontin)
- DTNA (dystrobrevin alpha)
- EI24 (EI24 autophagy associated transmembrane protein)
- ENTREP3 (endosomal transmembrane epsin interactor 3)
- FBXO9 (F-box protein 9)
- FLJ42627 (uncharacterized LOC645644)
- GABPB1 (GA binding protein transcription factor subunit beta 1)
- GALR2 (galanin receptor 2)
- GPATCH1 (G-patch domain containing 1)
- GRIK1 (glutamate ionotropic receptor kainate type subunit 1)
- HAVCR1 (hepatitis A virus cellular receptor 1)
- HMOX1 (heme oxygenase 1)
- ID3 (inhibitor of DNA binding 3)
- ID4 (inhibitor of DNA binding 4)
- IGF1R (insulin like growth factor 1 receptor)
- ITGA4 (integrin subunit alpha 4)
- JADE2 (jade family PHD finger 2)
- KCNQ2 (potassium voltage-gated channel subfamily Q member 2)
- KLHL26 (kelch like family member 26)
- KLK13 (kallikrein related peptidase 13)
- LIN7A (lin-7 cell polarity scaffold A)
- MPZL1 (myelin protein zero like 1)
- MTHFD2 (methylenetetrahydrofolate dehydrogenase (NADP+ dependent) 2, methenyltetrahydrofolate cyclohydrolase)
- NALF2 (NALCN channel auxiliary factor 2)
- NEU2 (neuraminidase 2)
- OGT (O-linked N-acetylglucosamine (GlcNAc) transferase)
- PHKA1 (phosphorylase kinase regulatory subunit alpha 1)
- PPFIBP2 (PPFIB scaffold protein 2)
- PPIA (peptidylprolyl isomerase A)
- PPP1R14B (protein phosphatase 1 regulatory inhibitor subunit 14B)
- PRKX (protein kinase cAMP-dependent X-linked catalytic subunit)
- PROM1 (prominin 1)
- SLC27A3 (solute carrier family 27 member 3)
- SMYD3 (SET and MYND domain containing 3)
- SNCA (synuclein alpha)
- TBC1D1 (TBC1 domain family member 1)
- TJAP1 (tight junction associated protein 1)
- TMEM156 (transmembrane protein 156)
- UBE2C (ubiquitin conjugating enzyme E2 C)
- WASHC3 (WASH complex subunit 3)
- ZNF132 (zinc finger protein 132)
- ZNF148 (zinc finger protein 148)

Down-regulated or lower (30):
- ACSBG1 (acyl-CoA synthetase bubblegum family member 1)
- MMP1 (matrix metallopeptidase 1)
- ACRV1 (acrosomal vesicle protein 1)
- ASGR2 (asialoglycoprotein receptor 2)
- HBB (hemoglobin subunit beta)
- NMT1 (N-myristoyltransferase 1)
- BRCA2 (BRCA2 DNA repair associated)
- IFNA2 (interferon alpha 2)
- ARHGAP15 (Rho GTPase activating protein 15)
- ANKRA2 (ankyrin repeat family A member 2)
- LPGAT1 (lysophosphatidylglycerol acyltransferase 1)
- HSD17B12 (hydroxysteroid 17-beta dehydrogenase 12)
- ARHGAP33 (Rho GTPase activating protein 33)
- CENPM (centromere protein M)
- MISP (mitotic spindle positioning)
- ADAMTS2 (ADAM metallopeptidase with thrombospondin type 1 motif 2)
- HLF (HLF transcription factor, PAR bZIP family member)
- ATP13A3 (ATPase 13A3)
- CASP10 (caspase 10)
- ASAP3 (ArfGAP with SH3 domain, ankyrin repeat and PH domain 3)
- EPB41L1 (erythrocyte membrane protein band 4.1 like 1)
- APOC4 (apolipoprotein C4)
- FERMT2 (FERM domain containing kindlin 2)
- BABAM2 (BRISC and BRCA1 A complex member 2)
- CDKN2D (cyclin dependent kinase inhibitor 2D)
- ZNF287 (zinc finger protein 287)
- MAP3K12 (mitogen-activated protein kinase kinase kinase 12)
- ASGR1 (asialoglycoprotein receptor 1)
- API5 (apoptosis inhibitor 5)
- TNFRSF4 (TNF receptor superfamily member 4)
